Organism: Homo sapiens
Source: Harmonizome dataset Carcinogenome Chemical Perturbation Carcinogenicity Signatures
Set type: small molecule perturbation
Association: gene-small molecule perturbation associations by differential expression of gene following small molecule perturbation
Measurement: gene expression by L1000 assay

Increased expression (18):
MAMLD1 ADGRE5 GNAI1 SSBP2 CHEK1 GET1 KCTD5 GRB10 MEF2C LOXL1 FUT1 H2BC21 STAP2 ANO10 RFC5 KDM5A SOX2 BAMBI

Decreased expression (11):
BAG3, VAT1, TARBP1, HMG20B, CTNND1, BASP1, PSRC1, CIAPIN1, PCCB, KRT14, CD81

Gene list: CRCGN016_MCF10A.TP53.M_24H:M17
chlorphenamine 33.27 um perturbation at 24 h in MCF10A.TP53.M (Carcinogenome)
